ZFAND6
Homo sapiens, Harmonizome dataset CM4AI KOLF21J CRISPRi Gene Perturbation Atlas

zinc finger, AN1-type domain 6.  (NCBI Entrez Gene Database, 54469)

Set type: gene perturbation
Association: gene-gene perturbation associations by differential expression of gene A following perturbation of gene B
Measurement: gene expression by RNA-seq

Increased expression (226):
ADAMTS9 BHLHE40 PTGER4 RPL3L OR1L8 TNS4 RGPD4 RGPD3 MROH6 C8orf74 LGI1 ABCG4 GADL1 HCRTR2 SCN2B KLRK1 BTC PCDHB9 SLC25A45 CCDC63 GFAP MEI1 TAS2R1 GIMAP5 LRRIQ4
TMEM121 RTP1 HIC1 PRDM1 ZNF804B TLDC2 SGCG FGF6 RNASE9 RNASE6 PCDHGA11 ITIH2 ATP1A4 VCX HBB CRYGB PTK6 IL2RB ATOH7 VSX1 CAPS TSHZ1 GALR2 CLEC14A SOST
C1orf232 STING1 DEFB108B OPRM1 TRAPPC3L GPR35 PNLIPRP1 PDF OR1C1 TSPAN1 SLC22A8 H1-6 VSIR H3-5 GREP1 SMIM35 H3C3 CIBAR2 PEAK3 GARIN6 INSYN2B ELOA2 ERFE RNF227 C4orf50
LRRN4CL PSAPL1 CCDC17 PCDHA5 SPATA31H1 USH1G SLC22A10 WEE2 ASB15 SLC5A7 NPAP1 MEOX2 CBLN2 MSX1 DLK2 DLK1 ASIC3 NPIPB8 VCX3A BARX2 NPFF ARHGEF38 GDF10 NPNT VTN
ANKRD20A1 SCT JSRP1 PKHD1L1 PRH2 TESPA1 OTOP2 PGR NXNL1 OR56A4 SLC47A2 F10 CLEC1A CNTF SHOX2 EFCAB12 CH25H ADAP1 TMEM204 C11orf16 PDZRN4 PROK1 C20orf144 ZNF596 ABCA9
OR2F1 EVPLL FAM209B ITGB7 EMP1 FIBIN GABRR3 IL36R HMGB4 ANKRD53 PDCD1LG2 CDH17 TYR ELL3 TMEM255A ZPBP CYP2C19 APOL6 BRINP2 TMPRSS13 TMPRSS15 BPIFC TAS2R46 CCDC177 IL17C
CACNG3 IRX3 WNK4 RHOJ GRM2 SLC13A5 SLC7A4 OR13A1 ABCG8 SPTBN5 SERPINB8 ESPNL MYF5 KCNK9 AKR1B15 KRTAP5-11 WFIKKN1 MEIS1 LRRC39 CALML6 DMTN TAF9 TEX26 C1orf52 MRPS6
PHLDA3 CGRRF1 KNDC1 PPP2R5C IKBKE PSMB4 GJC3 TMEM86B PRDM6 ZNF77 CUEDC1 ABCB7 TM2D3 MAGI2 ZBTB2 PCDHA10 UBL7 MTCP1 IL32 C1orf174 LUC7L3 ITGA9 SF3A2 ACVR2A C3orf52
PET100 HSF5 PDPR REC8 C5orf63 HERC2 TCF15 ALKBH3 DENND2D HHAT AP2B1 OR6A2 ZNF177 ANGPT4 RNASEH2C MGAT1 CCDC125 PURG CEP57L1 RRAGB KCNN1 MARS1 HSPBAP1 PPM1N CFAP97
HNRNPF

Decreased expression (98):
- LONRF2 (LON peptidase N-terminal domain and ring finger 2)
- CDH7 (cadherin 7)
- HPCAL4 (hippocalcin like 4)
- PON3 (paraoxonase 3)
- CCDC85A (coiled-coil domain containing 85A)
- NINJ2 (ninjurin 2)
- GABRA2 (gamma-aminobutyric acid type A receptor subunit alpha2)
- ICAM1 (intercellular adhesion molecule 1)
- MAP4K4 (mitogen-activated protein kinase kinase kinase kinase 4)
- RHOV (ras homolog family member V)
- HIGD1C (HIG1 hypoxia inducible domain family member 1C)
- TMEM184A (transmembrane protein 184A)
- CXCL1 (C-X-C motif chemokine ligand 1)
- PGBD4 (piggyBac transposable element derived 4)
- IDUA (alpha-L-iduronidase)
- ADAT3 (adenosine deaminase tRNA specific 3)
- INHBA (inhibin subunit beta A)
- ZNF597 (zinc finger protein 597)
- SRRM5 (serine/arginine repetitive matrix 5)
- CFD (complement factor D)
- HJV (hemojuvelin BMP co-receptor)
- TMEM31 (transmembrane protein 31)
- HFE (homeostatic iron regulator)
- H3C6 (H3 clustered histone 6)
- LRRN4 (leucine rich repeat neuronal 4)
- LOC124906010 (uncharacterized LOC124906010)
- FBXL14 (F-box and leucine rich repeat protein 14)
- PNLIPRP2 (pancreatic lipase related protein 2 (gene/pseudogene))
- GNPDA2 (glucosamine-6-phosphate deaminase 2)
- TMED6 (transmembrane p24 trafficking protein 6)
- CCDC24 (coiled-coil domain containing 24)
- SPATA20 (spermatogenesis associated 20)
- CLEC6A (C-type lectin domain containing 6A)
- STAC2 (SH3 and cysteine rich domain 2)
- HRK (harakiri, BCL2 interacting protein)
- THAP10 (THAP domain containing 10)
- ZFAND6 (zinc finger AN1-type containing 6)
- GPX3 (glutathione peroxidase 3)
- DCUN1D3 (defective in cullin neddylation 1 domain containing 3)
- UBE2C (ubiquitin conjugating enzyme E2 C)
- AK9 (adenylate kinase 9)
- TNKS (tankyrase)
- PLEKHB1 (pleckstrin homology domain containing B1)
- NDUFA1 (NADH:ubiquinone oxidoreductase subunit A1)
- TMCO4 (transmembrane and coiled-coil domains 4)
- COL16A1 (collagen type XVI alpha 1 chain)
- KCNE3 (potassium voltage-gated channel subfamily E regulatory subunit 3)
- GABRB2 (gamma-aminobutyric acid type A receptor subunit beta2)
- WDR31 (WD repeat domain 31)
- TRAF1 (TNF receptor associated factor 1)
- UQCRHL (ubiquinol-cytochrome c reductase hinge protein like)
- LACTB2 (lactamase beta 2)
- EYA3 (EYA transcriptional coactivator and phosphatase 3)
- IL11 (interleukin 11)
- RND1 (Rho family GTPase 1)
- MXRA8 (matrix remodeling associated 8)
- BAZ2B (bromodomain adjacent to zinc finger domain 2B)
- HYKK (hydroxylysine kinase)
- SLCO4C1 (solute carrier organic anion transporter family member 4C1)
- SCML1 (Scm polycomb group protein like 1)
- TMEM125 (transmembrane protein 125)
- F8 (coagulation factor VIII)
- PITPNM1 (phosphatidylinositol transfer protein membrane associated 1)
- TLCD1 (TLC domain containing 1)
- LRRC41 (leucine rich repeat containing 41)
- CPZ (carboxypeptidase Z)
- PUM1 (pumilio RNA binding family member 1)
- E2F6 (E2F transcription factor 6)
- GBGT1 (globoside alpha-1,3-N-acetylgalactosaminyltransferase 1 (FORS blood group))
- CCDC157 (coiled-coil domain containing 157)
- TMOD3 (tropomodulin 3)
- SNCB (synuclein beta)
- RAB3IL1 (RAB3A interacting protein like 1)
- SH2B2 (SH2B adaptor protein 2)
- BCAR3 (BCAR3 adaptor protein, NSP family member)
- SEMA3A (semaphorin 3A)
- AP5M1 (adaptor related protein complex 5 subunit mu 1)
- SULT1C4 (sulfotransferase family 1C member 4)
- ARF3 (ARF GTPase 3)
- RGS20 (regulator of G protein signaling 20)
- COL8A2 (collagen type VIII alpha 2 chain)
- IGSF6 (immunoglobulin superfamily member 6)
- SAXO1 (stabilizer of axonemal microtubules 1)
- KCP (kielin cysteine rich BMP regulator)
- KPNA1 (karyopherin subunit alpha 1)
- PIP5K1A (phosphatidylinositol-4-phosphate 5-kinase type 1 alpha)
- SLC33A2 (solute carrier family 33 member 2)
- RECQL5 (RecQ like helicase 5)
- ZNF845 (zinc finger protein 845)
- RICTOR (RPTOR independent companion of MTOR complex 2)
- DHCR7 (7-dehydrocholesterol reductase)
- WFDC2 (WAP four-disulfide core domain 2)
- GPR173 (G protein-coupled receptor 173)
- TMEM164 (transmembrane protein 164)
- PPRC1 (PPARG related coactivator 1)
- PMS2 (PMS1 homolog 2, mismatch repair system component)
- ATP2A1 (ATPase sarcoplasmic/endoplasmic reticulum Ca2+ transporting 1)
- RERG (RAS like estrogen regulated growth inhibitor)
